Gene set: BRD-M86331534_BJM-ctd2-9_A673_6.0_h_10.0_um
Species: Homo sapiens
Database: Harmonizome dataset LINCS L1000 CMAP Signatures of Differentially Expressed Genes for Small Molecules
Set type: small molecule perturbation
Association: gene-small molecule associations by differential expression of gene following small molecule perturbation
Measurement: gene expression by L1000 assay

Increased expression (117):
- JUND (JunD proto-oncogene, AP-1 transcription factor subunit)
- TLR4 (toll like receptor 4)
- SFN (stratifin)
- CD9 (CD9 molecule)
- KRT6B (keratin 6B)
- BTG2 (BTG anti-proliferation factor 2)
- ETS2 (ETS proto-oncogene 2, transcription factor)
- NR4A1 (nuclear receptor subfamily 4 group A member 1)
- WEE1 (WEE1 G2 checkpoint kinase)
- RELB (RELB proto-oncogene, NF-kB subunit)
- CXCL13 (C-X-C motif chemokine ligand 13)
- HERPUD1 (homocysteine inducible ER protein with ubiquitin like domain 1)
- ASNS (asparagine synthetase (glutamine-hydrolyzing))
- DDIT4 (DNA damage inducible transcript 4)
- BIRC3 (baculoviral IAP repeat containing 3)
- ADAMDEC1 (ADAM like decysin 1)
- FOSB (FosB proto-oncogene, AP-1 transcription factor subunit)
- PRNP (prion protein (Kanno blood group))
- GDF15 (growth differentiation factor 15)
- XBP1 (X-box binding protein 1)
- GZMB (granzyme B)
- TNFRSF10B (TNF receptor superfamily member 10b)
- MBNL2 (muscleblind like splicing regulator 2)
- NKX3-1 (NK3 homeobox 1)
- EGR2 (early growth response 2)
- STAP2 (signal transducing adaptor family member 2)
- KRT5 (keratin 5)
- KRT18 (keratin 18)
- PTGDS (prostaglandin D2 synthase)
- DUSP10 (dual specificity phosphatase 10)
- DDX21 (DExD-box helicase 21)
- STC2 (stanniocalcin 2)
- JUN (Jun proto-oncogene, AP-1 transcription factor subunit)
- HOXA5 (homeobox A5)
- CLDN1 (claudin 1)
- TSPAN8 (tetraspanin 8)
- APOBEC3G (apolipoprotein B mRNA editing enzyme catalytic subunit 3G)
- GADD45A (growth arrest and DNA damage inducible alpha)
- KHDC4 (KH domain containing 4, pre-mRNA splicing factor)
- LGALS4 (galectin 4)
- DUSP4 (dual specificity phosphatase 4)
- BHLHE41 (basic helix-loop-helix family member e41)
- KLF4 (KLF transcription factor 4)
- GAS1 (growth arrest specific 1)
- HSPH1 (heat shock protein family H (Hsp110) member 1)
- CCL5 (C-C motif chemokine ligand 5)
- IER3 (immediate early response 3)
- NFKBIA (NFKB inhibitor alpha)
- HSPA6 (heat shock protein family A (Hsp70) member 6)
- PPP1R15A (protein phosphatase 1 regulatory subunit 15A)
- INHBE (inhibin subunit beta E)
- TUFT1 (tuftelin 1)
- MXI1 (MAX interactor 1, dimerization protein)
- CXCL8 (C-X-C motif chemokine ligand 8)
- KLF5 (KLF transcription factor 5)
- RFX5 (regulatory factor X5)
- MAFF (MAF bZIP transcription factor F)
- GCH1 (GTP cyclohydrolase 1)
- GRAMD2B (GRAM domain containing 2B)
- CXCL10 (C-X-C motif chemokine ligand 10)
- ANKRD10 (ankyrin repeat domain 10)
- MMP7 (matrix metallopeptidase 7)
- KRT7 (keratin 7)
- SIK1 (salt inducible kinase 1)
- GEM (GTP binding protein overexpressed in skeletal muscle)
- SIAH2 (siah E3 ubiquitin protein ligase 2)
- CDKN1A (cyclin dependent kinase inhibitor 1A)
- CTSK (cathepsin K)
- ATF3 (activating transcription factor 3)
- RABGGTB (Rab geranylgeranyltransferase subunit beta)
- TCIM (transcriptional and immune response regulator)
- KRT17 (keratin 17)
- TSC22D3 (TSC22 domain family member 3)
- DUSP1 (dual specificity phosphatase 1)
- ABCB1 (ATP binding cassette subfamily B member 1)
- HEXIM1 (HEXIM P-TEFb complex subunit 1)
- ATF5 (activating transcription factor 5)
- POU2AF1 (POU class 2 homeobox associating factor 1)
- CTH (cystathionine gamma-lyase)
- TNFAIP3 (TNF alpha induced protein 3)
- JCHAIN (joining chain of multimeric IgA and IgM)
- MCL1 (MCL1 apoptosis regulator, BCL2 family member)
- EHF (ETS homologous factor)
- CGRRF1 (cell growth regulator with ring finger domain 1)
- ISG20 (interferon stimulated exonuclease gene 20)
- SGK1 (serum/glucocorticoid regulated kinase 1)
- TBX3 (T-box transcription factor 3)
- STAT1 (signal transducer and activator of transcription 1)
- FOS (Fos proto-oncogene, AP-1 transcription factor subunit)
- CXCL9 (C-X-C motif chemokine ligand 9)
- LUM (lumican)
- EGR3 (early growth response 3)
- ADAMTS1 (ADAM metallopeptidase with thrombospondin type 1 motif 1)
- KRT15 (keratin 15)
- PMAIP1 (phorbol-12-myristate-13-acetate-induced protein 1)
- FKBP11 (FKBP prolyl isomerase 11)
- DUSP5 (dual specificity phosphatase 5)
- CXADR (CXADR cell adhesion molecule)
- TP63 (tumor protein p63)
- NR4A2 (nuclear receptor subfamily 4 group A member 2)
- CCN1 (cellular communication network factor 1)
- RHOB (ras homolog family member B)
- BEX4 (brain expressed X-linked 4)
- IGLV2-23 (immunoglobulin lambda variable 2-23)
- TARS1 (threonyl-tRNA synthetase 1)
- CEBPB (CCAAT enhancer binding protein beta)
- BTG1 (BTG anti-proliferation factor 1)
- DNAJB9 (DnaJ heat shock protein family (Hsp40) member B9)
- EGR1 (early growth response 1)
- NFIL3 (nuclear factor, interleukin 3 regulated)
- SQSTM1 (sequestosome 1)
- MIR22HG (MIR22 host gene)
- CYP1B1 (cytochrome P450 family 1 subfamily B member 1)
- HBEGF (heparin binding EGF like growth factor)
- DDIT3 (DNA damage inducible transcript 3)
- 1060P11.3
- ZBTB35 (zinc finger and BTB domain containing 35)

Decreased expression (52):
- ACAN (aggrecan)
- ACTA2 (actin alpha 2, smooth muscle)
- ADD1 (adducin 1)
- ADGRF5 (adhesion G protein-coupled receptor F5)
- AHNAK2 (AHNAK nucleoprotein 2)
- AKR1C2 (aldo-keto reductase family 1 member C2)
- ALOX5AP (arachidonate 5-lipoxygenase activating protein)
- CA12 (carbonic anhydrase 12)
- CBLB (Cbl proto-oncogene B)
- CCDC85B (coiled-coil domain containing 85B)
- CCNF (cyclin F)
- CD93 (CD93 molecule)
- CDA (cytidine deaminase)
- CHI3L2 (chitinase 3 like 2)
- COL4A1 (collagen type IV alpha 1 chain)
- COL4A2 (collagen type IV alpha 2 chain)
- CPD (carboxypeptidase D)
- CTSA (cathepsin A)
- DHDDS (dehydrodolichyl diphosphate synthase subunit)
- DPYSL2 (dihydropyrimidinase like 2)
- EDNRA (endothelin receptor type A)
- ELN (elastin)
- ENPP2 (ectonucleotide pyrophosphatase/phosphodiesterase 2)
- GPSM2 (G protein signaling modulator 2)
- HILPDA (hypoxia inducible lipid droplet associated)
- HSDL2 (hydroxysteroid dehydrogenase like 2)
- IGF1R (insulin like growth factor 1 receptor)
- IMPA2 (inositol monophosphatase 2)
- ITM2A (integral membrane protein 2A)
- KIF20A (kinesin family member 20A)
- LPCAT1 (lysophosphatidylcholine acyltransferase 1)
- LPL (lipoprotein lipase)
- MAN1C1 (mannosidase alpha class 1C member 1)
- MRTFB (myocardin related transcription factor B)
- NDNF (neuron derived neurotrophic factor)
- NID2 (nidogen 2)
- PCOLCE2 (procollagen C-endopeptidase enhancer 2)
- PECAM1 (platelet and endothelial cell adhesion molecule 1)
- PEG10 (paternally expressed 10)
- PHACTR2 (phosphatase and actin regulator 2)
- PLK1 (polo like kinase 1)
- POLD4 (DNA polymerase delta 4, accessory subunit)
- PSRC1 (proline and serine rich coiled-coil 1)
- REEP1 (receptor accessory protein 1)
- S100P (S100 calcium binding protein P)
- SLC16A3 (solute carrier family 16 member 3)
- SNRNP25 (small nuclear ribonucleoprotein U11/U12 subunit 25)
- SORT1 (sortilin 1)
- SPRED2 (sprouty related EVH1 domain containing 2)
- THBD (thrombomodulin)
- UBE2C (ubiquitin conjugating enzyme E2 C)
- VWF (von Willebrand factor)
